Organism: Homo sapiens
Source: Enrichr library LINCS L1000 Chem Pert
Set type: genes differentially expressed after treatment with a drug or compound
Resource: https://clue.io/

Up-regulated or higher (60):
- ACRV1 (acrosomal vesicle protein 1)
- NIT1 (nitrilase 1)
- EHD1 (EH domain containing 1)
- CD24 (CD24 molecule)
- CRY2 (cryptochrome circadian regulator 2)
- ARL2BP (ARF like GTPase 2 binding protein)
- CBLL1 (Cbl proto-oncogene like 1)
- CD33 (CD33 molecule)
- ACO2 (aconitase 2)
- GREM2 (gremlin 2, DAN family BMP antagonist)
- CALM1 (calmodulin 1)
- CCNA2 (cyclin A2)
- SRGAP3 (SLIT-ROBO Rho GTPase activating protein 3)
- CSNK2A1 (casein kinase 2 alpha 1)
- ERG (ETS transcription factor ERG)
- CEP135 (centrosomal protein 135)
- DNAH3 (dynein axonemal heavy chain 3)
- FFAR2 (free fatty acid receptor 2)
- GRTP1 (growth hormone regulated TBC protein 1)
- CUL5 (cullin 5)
- CYP51A1 (cytochrome P450 family 51 subfamily A member 1)
- GBE1 (1,4-alpha-glucan branching enzyme 1)
- ERG28 (ergosterol biosynthesis 28 homolog)
- BLNK (B cell linker)
- FBXL12 (F-box and leucine rich repeat protein 12)
- CYLD (CYLD lysine 63 deubiquitinase)
- CCZ1 (CCZ1 vacuolar protein trafficking and biogenesis associated)
- GRIN2A (glutamate ionotropic receptor NMDA type subunit 2A)
- BLOC1S1 (biogenesis of lysosomal organelles complex 1 subunit 1)
- ARPC4 (actin related protein 2/3 complex subunit 4)
- B9D2 (B9 domain containing 2)
- FBXO24 (F-box protein 24)
- ALDOB (aldolase, fructose-bisphosphate B)
- CCT8L2 (chaperonin containing TCP1 subunit 8 like 2)
- TBC1D31 (TBC1 domain family member 31)
- GM2A (ganglioside GM2 activator)
- NPY (neuropeptide Y)
- GADD45A (growth arrest and DNA damage inducible alpha)
- CALD1 (caldesmon 1)
- ATXN10 (ataxin 10)
- RASGRF1 (Ras protein specific guanine nucleotide releasing factor 1)
- PPIA (peptidylprolyl isomerase A)
- DLK2 (delta like non-canonical Notch ligand 2)
- ANKRD12 (ankyrin repeat domain 12)
- CORIN (corin, serine peptidase)
- ZWILCH (zwilch kinetochore protein)
- DNAJC9 (DnaJ heat shock protein family (Hsp40) member C9)
- CLEC4A (C-type lectin domain family 4 member A)
- ITGB4 (integrin subunit beta 4)
- OXA1L (OXA1L mitochondrial inner membrane insertase)
- PPFIBP2 (PPFIB scaffold protein 2)
- FAM184A (family with sequence similarity 184 member A)
- HESX1 (HESX homeobox 1)
- RRP1B (ribosomal RNA processing 1B)
- EPB41L1 (erythrocyte membrane protein band 4.1 like 1)
- EHD2 (EH domain containing 2)
- CYTH1 (cytohesin 1)
- CCHCR1 (coiled-coil alpha-helical rod protein 1)
- AP3S2 (adaptor related protein complex 3 subunit sigma 2)
- NPHP4 (nephrocystin 4)

Down-regulated or lower (104):
- RAC2 (Rac family small GTPase 2)
- CEP131 (centrosomal protein 131)
- B4GALT7 (beta-1,4-galactosyltransferase 7)
- FAM149B1 (family with sequence similarity 149 member B1)
- CUL4B (cullin 4B)
- ATP6V0C (ATPase H+ transporting V0 subunit c)
- ZNF839 (zinc finger protein 839)
- PGGT1B (protein geranylgeranyltransferase type I subunit beta)
- GPR22 (G protein-coupled receptor 22)
- LPGAT1 (lysophosphatidylglycerol acyltransferase 1)
- FOXC2 (forkhead box C2)
- CHAC1 (ChaC glutathione specific gamma-glutamylcyclotransferase 1)
- ZNF84 (zinc finger protein 84)
- ABCA6 (ATP binding cassette subfamily A member 6)
- ALX3 (ALX homeobox 3)
- ZSCAN12 (zinc finger and SCAN domain containing 12)
- FGF5 (fibroblast growth factor 5)
- PROM1 (prominin 1)
- AMACR (alpha-methylacyl-CoA racemase)
- ABCA5 (ATP binding cassette subfamily A member 5)
- BBIP1 (BBSome interacting protein 1)
- TFEB (transcription factor EB)
- ZYX (zyxin)
- AKR1B1 (aldo-keto reductase family 1 member B)
- HLA-DMA (major histocompatibility complex, class II, DM alpha)
- ARHGEF4 (Rho guanine nucleotide exchange factor 4)
- HTR3A (5-hydroxytryptamine receptor 3A)
- CCR9 (C-C motif chemokine receptor 9)
- ZSCAN16 (zinc finger and SCAN domain containing 16)
- BZW1 (basic leucine zipper and W2 domains 1)
- ZNHIT1 (zinc finger HIT-type containing 1)
- DDX31 (DEAD-box helicase 31)
- ARHGAP11A (Rho GTPase activating protein 11A)
- SH3BP5 (SH3 domain binding protein 5)
- GPX1 (glutathione peroxidase 1)
- DTNB (dystrobrevin beta)
- CARMIL1 (capping protein regulator and myosin 1 linker 1)
- CEP290 (centrosomal protein 290)
- POLR1HASP (POLR1H antisense, pseudogene)
- GNA11 (G protein subunit alpha 11)
- NPR1 (natriuretic peptide receptor 1)
- SMYD3 (SET and MYND domain containing 3)
- ATP2C1 (ATPase secretory pathway Ca2+ transporting 1)
- DDX28 (DEAD-box helicase 28)
- ARL6IP1 (ARL6 interacting reticulophagy regulator 1)
- GTF2E2 (general transcription factor IIE subunit 2)
- CCDC30 (coiled-coil domain containing 30)
- ECEL1 (endothelin converting enzyme like 1)
- CHMP1B (charged multivesicular body protein 1B)
- ANKRA2 (ankyrin repeat family A member 2)
- ZNRF4 (zinc and ring finger 4)
- HDAC6 (histone deacetylase 6)
- UTP25 (UTP25 small subunit processome component)
- ZPBP (zona pellucida binding protein)
- DOC2B (double C2 domain beta)
- DPP6 (dipeptidyl peptidase like 6)
- ATP11A (ATPase phospholipid transporting 11A)
- CREBL2 (cAMP responsive element binding protein like 2)
- TIMM9 (translocase of inner mitochondrial membrane 9)
- IMPG1 (interphotoreceptor matrix proteoglycan 1)
- APOE (apolipoprotein E)
- ATP2A3 (ATPase sarcoplasmic/endoplasmic reticulum Ca2+ transporting 3)
- ZZEF1 (zinc finger ZZ-type and EF-hand domain containing 1)
- CTBP2 (C-terminal binding protein 2)
- NABP1 (nucleic acid binding protein 1)
- SNHG32 (small nucleolar RNA host gene 32)
- CACNA1I (calcium voltage-gated channel subunit alpha1 I)
- NPRL3 (NPR3 like, GATOR1 complex subunit)
- EPHA3 (EPH receptor A3)
- ZNHIT3 (zinc finger HIT-type containing 3)
- ZNF93 (zinc finger protein 93)
- SOS2 (SOS Ras/Rho guanine nucleotide exchange factor 2)
- ARFGAP1 (ARF GTPase activating protein 1)
- TJAP1 (tight junction associated protein 1)
- TLE1 (TLE family member 1, transcriptional corepressor)
- CA4 (carbonic anhydrase 4)
- INTS9 (integrator complex subunit 9)
- TPI1 (triosephosphate isomerase 1)
- HEMK1 (HemK methyltransferase 1, mitochondrial release factors N(5)-glutamine)
- FAM153A (family with sequence similarity 153 member A)
- HOMER2 (homer scaffold protein 2)
- LINC01565 (long independently transcribed non-coding RNA 1565)
- PRAF2 (PRA1 domain family member 2)
- LMX1B (LIM homeobox transcription factor 1 beta)
- ADAM23 (ADAM metallopeptidase domain 23)
- PRPF18 (pre-mRNA processing factor 18)
- CTNNAL1 (catenin alpha like 1)
- BHLHE40 (basic helix-loop-helix family member e40)
- EIF2B3 (eukaryotic translation initiation factor 2B subunit gamma)
- LMCD1 (LIM and cysteine rich domains 1)
- ZP2 (zona pellucida glycoprotein 2)
- PAIP1 (poly(A) binding protein interacting protein 1)
- ZRSR2 (zinc finger CCCH-type, RNA binding motif and serine/arginine rich 2)
- HNRNPAB (heterogeneous nuclear ribonucleoprotein A/B)
- JPT2 (Jupiter microtubule associated homolog 2)
- NALF1 (NALCN channel auxiliary factor 1)
- GRB10 (growth factor receptor bound protein 10)
- KCND3 (potassium voltage-gated channel subfamily D member 3)
- KDELR2 (KDEL endoplasmic reticulum protein retention receptor 2)
- CDC40 (cell division cycle 40)
- GLRX (glutaredoxin)
- CYLD (CYLD lysine 63 deubiquitinase)
- CLIP1 (CAP-Gly domain containing linker protein 1)
- CDV3 (CDV3 homolog)

Set: CPC002 HCC515 6H-pp 1-10.0
